Organism: Homo sapiens
Source: Enrichr library LINCS L1000 Chem Pert
Set type: genes differentially expressed after treatment with a drug or compound
Resource: https://clue.io/

Up-regulated or higher (142):
ANK1, PLPBP, LAMP2, CPNE6, CA6, CTAG2, CD3E, AP1S1, DBH, ANGPTL2, APBB2, ATP11B, DUSP1, GTF2H3, CCND2, MEIS3P1, GZMK, DLGAP1, PLS1, ZNF586, COL18A1, KHDRBS3, IGHM, MAP3K4, NSG2,
CCDC144A, CACTIN, BAP1, FAM182B, DNAH3, BIRC2, DHRS12, PTPRC, DIMT1, CCNA2, KIR3DL1, LIMCH1, ARL4C, CEP68, CPNE3, PROM1, DST, HMOX2, DCLK1, DKK3, IKBKE, POGLUT2, GYG2, NPM1, MARF1,
CHRNA2, PPP6R1, ALG12, FZD9, PRY, NFIB, XIST, DSG2, NBR1, DR1, PBX1, ATF5, CDC5L, KCNA2, ISYNA1, CXCL11, CYP1A2, ASPM, EN2, BAX, PRPF18, CELSR3, HERC6, CTBP1, MTMR7,
ADSL, CRISP1, STK38L, GRK6, APOE, IGF1R, EPS8L1, PTMA, IMP4, GNAI3, AQP4, DTX2, ZXDB, OGFRL1, VCAM1, CRH, RIPOR1, KAT2B, KAT8, ENSA, NCR3, IKBKB, MAPKAPK5, RELB, CCKBR,
RASA1, ADAM23, AMDHD2, PMEPA1, CD27, MAP2K2, COL1A1, DUSP22, CMPK1, SPIDR, ABR, EPHA3, NOTCH1, CHIT1, LAMA3, RAB3GAP2, GHR, HBS1L, FOXO4, CCNA1, BNIP3, ARHGAP28, ZC3H7B, C10orf95, KAT7,
TCP11L1, ATP6V0A1, KRT10, ACOX3, CTNNA1, TBC1D9B, CYP11A1, TMEM223, ACADL, AHCYL2, CSNK1G2, PPIG, CLU, CA12, TEDC2, FBXO24, STUM

Down-regulated or lower (104):
BECN1, SMNDC1, CGGBP1, H3C8, CGA, GLRX2, NPRL3, TMCO1, NOC2L, JMJD6, TRAPPC6A, ELK4, DBP, CHD3, HNRNPDL, CTNND1, METTL4, B3GALT1, CISD1, DKK3, GNPDA1, USP14, ZNF232, TRIO, CLN3,
LOC100170939, GPR161, BEND5, FOXM1, RECK, ERAP1, DAXX, GNPAT, ATG9A, AGER, METRN, CDK5RAP3, KRT4, DMAC2L, PRR15L, GAPDH, CD3G, HLA-DRA, POLD4, CALY, ATP6V0E1, DOCK6, ATP6V0C, EP300, ADCY2,
NOSIP, LYRM1, CHRNA5, CREB3L1, LSM14A, ARID4B, ASMT, FBXO11, YRDC, BAHD1, DICER1, KCND3, CASP1, ARHGAP25, RAC2, ABHD4, DPH5, CDK19, DDX3X, ATP2C1, HFE, CASP10, SNU13, B3GNT1, ASAH1,
CBLB, BAHCC1, CSPG5, DCLK2, HINT1, CCHCR1, CCN1, TUBB6, NUSAP1, CLIC3, KBTBD2, MNAT1, UBE3C, OXA1L, DNAI2, ALDOC, ACO2, CD81, BMP4, CD4, IFNA2, CASP3, AGK, ALX3, KCNK5,
RERE, ATP9A, RPAP1, ATP2A3

Gene set: CPC004 MCF7 6H-vorinostat-10.0
